Organism: Homo sapiens
Source: Harmonizome dataset LINCS L1000 CMAP Chemical Perturbation Consensus Signatures
Set type: small molecule perturbation
Association: gene-small molecule associations by differential expression of gene following small molecule perturbation
Measurement: gene expression by L1000 assay

Increased expression (197):
ENTPD6, LOXL1, EBI3, GSTM1, ZNF337, SLC7A1, FHOD3, TRIP10, SMG5, PYGB, GSTM2, SMARCA4, NSMAF, DZANK1, ZBED1, SAP30L-AS1, LOX, AHNAK2, PTPN9, ZNF208, DNAJB12, RBM15B, SMG7, ABCA4, COL10A1,
XPO7, TCEA1, ZNF7, KPNB1, SCEL, ZNF629, PIEZO2, NR6A1, KMT2B, PKD2, RNF31, PCNX1, LARP1, HUWE1, GRP, TYK2, NPEPPS, ZFP64, HEATR6, RPL7, PRKDC, PLPPR2, LINC01963, SLC37A1, VAPB,
JADE2, PPP1R13L, LILRB3, PCIF1, TARS1, TBC1D16, EREG, ALDH5A1, CCT8, PBRM1, LZTS3, FOSL2, CAMSAP1, PPP1R26, CD80, MAP3K9, FSTL3, BLMH, INPP4B, PSME3, TANC2, CDS2, LILRB1, RAB3D, CEP57,
ATIC, DHPS, TFEB, EIF3G, SINHCAF, S100A2, DAPK1, CSNK2A1, ZC3H4, SCRIB, MAPK1IP1L, PLXNB1, DTX4, RNPEP, UBR5, ATP10A, FOXC1, MDN1, ZMYM3, LTBP2, ADNP, RABGAP1, NT5C3A, TGM5, CIZ1,
SOCS7, ZNF37BP, AEBP1, CHD3, ME3, PLXNC1, GRAMD2B, TLK1, ALS2CL, XPO1, ATP2B2, ECPAS, DDRGK1, ZBTB32, THBS1, CAD, GRINA, KHNYN, PTAFR, AGPAT3, NF2, ERN2, IQCE, NACC2, NEIL1,
ARMC6, IZUMO4, NSD1, VANGL1, B3GNT4, AOX1, RRS1, NOX4, GRK4, CNOT6, USP34, DOCK2, CDKL2, DCAF4, REEP5, LIN7A, NIPSNAP1, HBS1L, ZNF16, IRS1, CTNNAL1, C1orf116, SORBS1, GYG2, RABGGTA,
EIF4ENIF1, CLN3, TSPY1, CD70, SLC12A8, RASGRP3, IRF4, CEP170B, COMP, PTBP3, GPC1, EHBP1, UBXN2B, RPAP1, CELSR2, PABPC3, DEAF1, CCN3, LRFN3, SUGCT, MUC5B, TULP4, CDT1, PARD3, SLC66A1,
TUBG1, SNX27, CSK, RAB15, PIP4K2B, TRIM22, PFAS, BHLHE41, IMPDH2, SPTBN2, PADI1, OXTR, UBAP2, MAP3K5, ALDH7A1, PRB3, TDRD3, PATZ1, GPR143, DHCR24, NEDD4L, PRB4

Decreased expression (205):
POLR2C, ABI3BP, ARHGAP25, GNA11, IFT20, TBC1D19, CCDC15, MYL6, H1-10, ITM2C, BBS9, KCNG1, FAM131A, PPP1R2, TUBA1A, GAL, ZNF695, EIF2B1, PSMD9, TSPAN7, ABHD17A, IL11, IL11RA, TRIP4, METRN,
EZH2, ERP29, TMT1A, ZW10, DNAJC7, TRPA1, KIN, NECAP2, LZTFL1, CEP104, TMEM41B, DLX2, LILRB5, GMFG, KRT34, ADD3, PTN, CNOT2, RET, RFC4, KANSL2, KCNH2, KRTAP4-7, EIF2B5, CHEK2,
SPSB3, HRH4, DNAJC9, VPS8, ZNF394, ZNF154, BMP5, EDN3, NES, GRHPR, PCSK1, GAGE1, FASTK, LSG1, LY6H, PROM1, PRKACB, DUSP6, SDF4, GCK, POP5, TRAPPC3, PPP2R5A, CD34, ADAMTS12,
TP53I11, TNPO3, GDNF, VCPIP1, APP, RIOK2, IL6, PDE1C, ACTR6, MAP3K7, AGRP, CPM, NECAP1, CAPZB, PKIG, ANKRD55, GPR20, TPD52L2, SECTM1, SDF2, HGF, PARL, SCG5, GS1-600G8.3, TRMT2B,
CD247, SLC33A1, IST1, RAB11A, TNFRSF25, LSM1, ECI2, STAB1, CREG1, LAMC3, NR1H3, DERL2, STAB2, CLEC3B, ABCG2, SIGLEC6, PDPK1, PDIA3, U2AF1, RNF125, DGKG, SLC10A3, EML2, IFT56, NFS1,
OR7E24, TIPARP, PGAP3, PDIA4, CERT1, YKT6, ING4, POU1F1, ERP44, MAPK8IP3, CLDN5, CSRP2, ASB9, KLHDC10, ZFP36L2, GLCE, DLK1, H3-4, ACACB, NDUFB2, LITAF, CENPQ, CYLC1, FAM204A, HDAC1,
ZCCHC8, FNTA, XPNPEP3, CEACAM21, BSDC1, NPM3, POLB, APOBEC1, DBR1, RAMP1, GMCL1, BLZF1, VNN1, LIMCH1, PRKAB1, SLC4A1AP, FBXO4, OPN1SW, ZNF10, GSDMB, TGFBR1, MGST3, TBXT, CHP2, ABHD10,
TNKS2, STX18, NFE2L2, NAT1, ADTRP, TAC1, SPINK2, CA11, ERLIN1, SNIP1, GAS6, ITFG1, PCDH12, RAB35, IFT27, PKDREJ, NLGN4Y, ZKSCAN8, G6PD, GLYR1, PMCHL1, MT1F, POLR2H, SNX4, RINT1,
HOXC5, MMP20, FYB1, CHRNB4, NOL3

Gene list: BRD-K84334677
